# LJP005 A375 24H-GSK-1059615-10

Organism: Homo sapiens
Source: Enrichr library LINCS L1000 Chem Pert
Set type: genes differentially expressed after treatment with a drug or compound
Resource: https://clue.io/

Up-regulated or higher (83):
A2M, ADAM10, ANGPT1, ANGPTL2, ASPN, BEX1, C14orf132, CD74, CD93, CDC42BPA, CEACAM6, CEMIP, CHGB, CMAHP, COL11A1, COL8A2, COL9A2, COLEC12, CTNND1, CX3CR1, EDNRA, EPHA3, ERBB4, FAM8A1, FBN2,
FXYD3, GALC, GSDMB, H2AC6, H2BC5, HLA-DMA, HLA-DPA1, HLA-DPB1, HLA-DQA1, HLA-DQB1, HLA-DRA, HLA-DRB1, HLA-E, IGF1R, IGL, IL1B, INSR, LAMA4, LOC100272216, LPAR6, LTBP3, MFAP5, MMP11, MTA1, MTSS1,
MUC5B, MXRA5, NEFH, NELL2, NOP53, PLCB4, POSTN, PRAME, PRUNE2, PTN, RALGDS, RGS5, SAT1, SELENBP1, SLC14A1, SLC27A3, SNX1, SPRY1, SRRM2, SSPN, STON1, SULF1, TFAP2A, TFPI2, TPP1,
TRDV3, TSPAN4, TXNIP, VAMP1, VCAN, XYLT1, ZNF423, ZNF91

Down-regulated or lower (47):
- KIF14 (kinesin family member 14)
- CTNNAL1 (catenin alpha like 1)
- H4C3 (H4 clustered histone 3)
- ATP6V0B (ATPase H+ transporting V0 subunit b)
- AURKA (aurora kinase A)
- TFAM (transcription factor A, mitochondrial)
- MELK (maternal embryonic leucine zipper kinase)
- MAD2L1 (mitotic arrest deficient 2 like 1)
- SRSF3 (serine and arginine rich splicing factor 3)
- MYBL2 (MYB proto-oncogene like 2)
- TM4SF1 (transmembrane 4 L six family member 1)
- EIF4E (eukaryotic translation initiation factor 4E)
- FHL1 (four and a half LIM domains 1)
- DTL (denticleless E3 ubiquitin protein ligase adapter)
- PGAM1 (phosphoglycerate mutase 1)
- TYMS (thymidylate synthetase)
- FABP5 (fatty acid binding protein 5)
- PARP2 (poly(ADP-ribose) polymerase 2)
- CLU (clusterin)
- DHRS2 (dehydrogenase/reductase 2)
- HSPA4L (heat shock protein family A (Hsp70) member 4 like)
- AK4 (adenylate kinase 4)
- MCM10 (minichromosome maintenance 10 replication initiation factor)
- GLIPR1 (GLI pathogenesis related 1)
- VRK1 (VRK serine/threonine kinase 1)
- EFEMP1 (EGF-like fibulin extracellular matrix protein 1)
- VDAC1 (voltage dependent anion channel 1)
- TUBB6 (tubulin beta 6 class V)
- CCND3 (cyclin D3)
- ADRB2 (adrenoceptor beta 2)
- CDC42 (cell division cycle 42)
- PFKP (phosphofructokinase, platelet)
- GINS2 (GINS complex subunit 2)
- RRM2 (ribonucleotide reductase regulatory subunit M2)
- CCNA2 (cyclin A2)
- GGH (gamma-glutamyl hydrolase)
- BNIP3 (BCL2 interacting protein 3)
- HSPA14 (heat shock protein family A (Hsp70) member 14)
- ENO1 (enolase 1)
- LBR (lamin B receptor)
- CDC25A (cell division cycle 25A)
- MLLT11 (MLLT11 transcription factor 7 cofactor)
- DUSP3 (dual specificity phosphatase 3)
- CKS2 (CDC28 protein kinase regulatory subunit 2)
- SNRPG (small nuclear ribonucleoprotein polypeptide G)
- C7 (complement C7)
- FAM171A1 (family with sequence similarity 171 member A1)
